Organism: Homo sapiens
Source: Harmonizome dataset CM4AI KOLF21J CRISPRi Gene Perturbation Atlas
Set type: gene perturbation
Association: gene-gene perturbation associations by differential expression of gene A following perturbation of gene B
Measurement: gene expression by RNA-seq

Increased expression (289):
MOGAT3, C11orf52, IRF4, PRTN3, ARHGAP9, CTHRC1, GPR78, AP5S1, SHC2, SMKR1, SLC35D4, DCDC2, SFRP5, PASD1, TMEM176B, ASB14, RGS8, TM6SF1, TCF23, FCER1G, SNAP91, ZNF324B, IL32, IDUA, AJM1,
ACAN, PCNX4, FRS3, LTB, SGK2, CELA3B, SOX30, TNNI1, PCDHB9, MYT1L, RSPH6A, FER1L6, FOLR1, LDHD, COL20A1, ABCC9, CD19, STKLD1, ZNF747, SLC5A7, CDH9, ADGRE5, PLIN4, SRL, SERPINE1,
SSTR3, STAG3, CC2D2B, FSD2, KCNRG, CAD, ASMT, CYP1B1, GSG1, SNPH, B3GALT4, NLRP10, OR1L6, CES4A, NOL4, HORMAD2, UPB1, MICALL2, ADTRP, SLC25A47, GSTM5, GJB5, FFAR4, UCP3, PAX3,
BMP8A, SYCP3, NOL3, MS4A14, CATSPERT, GPR34, ADGRG3, CXCL13, PLN, FMO3, C20orf203, SLC2A9, GRID2, TMPRSS4, ACSL6, TMEM190, DOK7, RASD2, CAPN3, BGN, GBP3, SPMIP1, FAM240A, MUCL3, CFAP299,
ATP5MGL, MINAR1, MYL11, MINDY4, ACP3, GPAT3, NECTIN4, OTOF, GBP4, TMEM9B, UGT2B7, GATA3, PEX12, BBS9, DAO, FAM43A, FAM43B, PANX2, PCDHB12, ATP13A5, LOC390937, DDX43, TBX20, USH1G, SCARA5,
CDC37L1, CD48, OR8D4, CLEC6A, RNF183, LRRC70, SAMD15, GTSF1, C7orf57, TACR2, ESR1, RSPH14, MYH15, NPNT, MEOX2, CALCA, PDILT, CD164L2, BCKDK, ANKRD65, DCLK3, JAKMIP3, ZNF540, CD53, TREH,
ALDH3B1, ENTPD3, SERPINA5, MAPK8, BCO1, OR2F1, MROH7, CLRN1, CRYBB3, SLC24A4, CIDEA, OR9Q1, STAB2, STAB1, BMX, SSUH2, GP1BA, FNDC1, TMEM132E, KCNK7, CLIC5, ETNPPL, ISL1, TEKT2, OR4D1,
CISH, BCL2L15, MYH7B, MYADML2, KCNA3, ABI3, TBKBP1, C10orf105, DRC7, MARCO, SYT4, GSDMC, TYMP, ZIM2, COL17A1, LIN7B, ALS2CL, EMILIN1, PDZRN4, SIAH3, CNTD1, EGR2, PTPN20, SNCAIP, ITGB2,
PRPH2, RPAP2, CFB, SLX1A, NRG2, NLRP6, VWC2L, ZNF396, GGN, TMEM215, ANGPTL4, IFITM10, ASCL2, ZPLD1, FRMPD2, EIF3CL, PTPN7, PSD4, NRSN1, KCNIP3, CPB2, COPZ2, B3GNT3, FAM216B, CAPS,
ETV7, MYL5, CFAP54, RYR2, TECTA, SLC39A12, GPT, CLCNKB, SYTL5, KIAA0825, SP100, RNF224, CD86, GPBAR1, CLPSL1, ADM5, FAM227B, LRRC74A, SLC7A4, GALNT15, PRAP1, SULT1C2, TMEM86B, POMK, ZNF91,
ACACA, ZCCHC2, DENND2A, PRRX2, PTPN4, UBAP2, DIAPH3, ARHGAP17, ESD, CWF19L1, CYC1, TELO2, RNF139, DEPDC1, PDCD2, BFSP1, KCNB1, CASP8, HHAT, FAM20C, LRP12, GABPB2, ARHGEF10, HIF1A, SPAG17,
PXMP2, DIAPH2, TNPO2, RRP8, TARBP2, PPARGC1B, GOT1, ABLIM2, AMMECR1L, TPMT, ACOT9, GLB1L, ENC1, GPRASP2

Decreased expression (110):
SPTBN4 MTAP UBE2D4 RAB24 SLC30A3 CASKIN1 GALNT7 MXD3 DPYS ASIP DCAF12 RDH12 SHISA7 SMOC1 ADRA1A CBY3 PFDN4 IFI6 ATG4A CBR3 UPP2 B3GNT9 RUNDC3B GPRASP3 H3-3A
RADX SRPRA TBC1D24 ATG3 ATP6V1G2 ZFP1 ZNF772 NR1I2 PCDHB15 NDUFS2 ENPP3 FGF20 LRRTM1 GFRA1 SON H2BC13 ABCB4 KCTD19 PSD IDI2 AP4B1 SH3GLB2 MROH8 SLCO2A1 ROCK1
KRTCAP2 RIMKLA RPS24 EPHA7 SEZ6L SPRED3 EFCAB12 PCP4 ARHGEF2 TIMP4 DRC1 AK2 EPDR1 MGST1 BCL3 TTYH2 UBQLN2 RPS12 SYNGR3 COX15 NFKBIL1 C2orf81 TNFRSF10C SEMA3B DCLK2
GPSM3 TINCR FSCN3 NOP53 PLEKHG1 RPS19BP1 SPATC1L TOMM6 LPAR4 NECAB3 NIT2 C5orf63 HCN4 NCCRP1 LSM11 DGKA ME3 MPPED1 MAFG FIRRM COPS6 STX18 ABHD16A NME2 DYNC1LI2
MGST2 RPS15A ETFB PRCP TAOK2 SMIM19 C17orf75 ATP5F1C MFN1 HSPA5

Set: TOP2A
topoisomerase (DNA) II alpha 170kDa. This gene encodes a DNA topoisomerase, an enzyme that controls and alters the topologic states of DNA during transcription. This nuclear enzyme is involved in processes such as chromosome condensation, chromatid separation, and the relief of torsional stress that occurs during DNA transcription and replication. It catalyzes the transient breaking and rejoining of two strands of duplex DNA which allows the strands to pass through one another, thus altering the topology of DNA. Two forms of this enzyme exist as likely products of a gene duplication event. The gene encoding this form, alpha, is localized to chromosome 17 and the beta gene is localized to chromosome 3. The gene encoding this enzyme functions as the target for several anticancer agents and a variety of mutations in this gene have been associated with the development of drug resistance. Reduced activity of this enzyme may also play a role in ataxia-telangiectasia. [provided by RefSeq, Jul 2010] (NCBI Entrez Gene Database, 7153)
